Organism: Homo sapiens
Source: Enrichr library LINCS L1000 Chem Pert
Set type: genes differentially expressed after treatment with a drug or compound
Resource: https://clue.io/

Up-regulated or higher (111):
CLDN7, PTMA, PODXL, P2RY13, CHMP1B, SLC30A10, ALG8, GDI2, FBXL12, CASP8, ASRGL1, DBH, CD40, SLC22A1, DGCR11, CTF1, VEGFA, MAP2K3, SYNGR3, APOE, CERS4, DNMT3L, ERC2, IFI44L, RNASEH2A,
CAV1, GLP2R, DCAF10, SRGN, HSD17B11, ZNF586, HOMER2, RIMS2, BSPRY, SQLE, AURKA, RFPL2, CCND1, C5, EMC7, CAT, PPP2R5D, IGHM, ARHGEF3, SNAPC3, ENSA, PLXNA1, HSP90B1, CCL25, SLC29A1,
SSTR3, SPPL2B, AP2S1, CTBP2, LOXL3, CNTN1, SLC25A13, CNOT3, TCERG1, C11orf71, PHGDH, MNAT1, ANP32A, DICER1, CEP72, UBE2C, PHKB, PRCP, PTK2B, HNF4G, MOG, MELK, RFX1, CCR9, GTF2H2B,
ADCY2, ASPN, CNOT8, AGO2, HLF, AOX1, COPZ2, CORIN, UBQLN2, SRC, ADH5, RPA2, CNPY2, NQO2, FOXC2, FOXRED2, SIRT3, ATP1A1, PRKAG2, EPN2, SLC3A2, KIF5C, COL8A2, NREP, SPINK2,
SMNDC1, CDKN1C, COIL, ATP2C1, ALDH1A3, SYK, FAM149B1, CDH3, HEMK1, PLSCR2, HSPH1

Down-regulated or lower (19):
AFM AICDA ALCAM ALOX5AP BHMT2 BMP3 CHL1 DNASE1L1 DRD1 EIF3H EIF4B GHRHR HDLBP HPCAL4 HSP90AA1 MAPKBP1 P2RY14 SESN1 ZNF232

Gene list: CPC012 A375 6H-mls-0435555.0001-10.0
